BRD-A01593789_CHLORMADINONE ACETATE_VCAP_6.0_h_10.0_um
Homo sapiens, Harmonizome dataset LINCS L1000 CMAP Signatures of Differentially Expressed Genes for Small Molecules

Set type: small molecule perturbation
Association: gene-small molecule associations by differential expression of gene following small molecule perturbation
Measurement: gene expression by L1000 assay

Increased expression (55):
- 1060P11.3
- ABHD4 (abhydrolase domain containing 4, N-acyl phospholipase B)
- ACSL3 (acyl-CoA synthetase long chain family member 3)
- AGR2 (anterior gradient 2, protein disulphide isomerase family member)
- ALDH1A3 (aldehyde dehydrogenase 1 family member A3)
- ARMCX3 (armadillo repeat containing X-linked 3)
- BBX (BBX high mobility group box domain containing)
- CADPS2 (calcium dependent secretion activator 2)
- CDC42 (cell division cycle 42)
- CDKN1A (cyclin dependent kinase inhibitor 1A)
- CEBPD (CCAAT enhancer binding protein delta)
- CFB (complement factor B)
- CHPT1 (choline phosphotransferase 1)
- CRISPLD2 (cysteine rich secretory protein LCCL domain containing 2)
- CXCL5 (C-X-C motif chemokine ligand 5)
- CYP1B1 (cytochrome P450 family 1 subfamily B member 1)
- DDIT4 (DNA damage inducible transcript 4)
- DICER1 (dicer 1, ribonuclease III)
- DLG5 (discs large MAGUK scaffold protein 5)
- EDEM1 (ER degradation enhancing alpha-mannosidase like protein 1)
- ELAPOR1 (endosome-lysosome associated apoptosis and autophagy regulator 1)
- EMP3 (epithelial membrane protein 3 (MAM blood group))
- FOXO3 (forkhead box O3)
- GLRX (glutaredoxin)
- GPER1 (G protein-coupled estrogen receptor 1)
- HMGCS1 (3-hydroxy-3-methylglutaryl-CoA synthase 1)
- HOMER2 (homer scaffold protein 2)
- IL6ST (interleukin 6 cytokine family signal transducer)
- JCHAIN (joining chain of multimeric IgA and IgM)
- JUN (Jun proto-oncogene, AP-1 transcription factor subunit)
- KDM4B (lysine demethylase 4B)
- KRT19 (keratin 19)
- LDLR (low density lipoprotein receptor)
- LGMN (legumain)
- MAGED1 (MAGE family member D1)
- MALT1 (MALT1 paracaspase)
- MKNK2 (MAPK interacting serine/threonine kinase 2)
- NFKBIA (NFKB inhibitor alpha)
- NKX3-1 (NK3 homeobox 1)
- PGC (progastricsin)
- PIK3R1 (phosphoinositide-3-kinase regulatory subunit 1)
- PRSS8 (serine protease 8)
- PSD3 (pleckstrin and Sec7 domain containing 3)
- SERPINA3 (serpin family A member 3)
- SFN (stratifin)
- SLC25A13 (solute carrier family 25 member 13)
- SLC44A4 (solute carrier family 44 member 4)
- SLC5A6 (solute carrier family 5 member 6)
- SOX9 (SRY-box transcription factor 9)
- STK39 (serine/threonine kinase 39)
- TBC1D9 (TBC1 domain family member 9)
- TGM2 (transglutaminase 2)
- TIPARP (TCDD inducible poly(ADP-ribose) polymerase)
- TMC5 (transmembrane channel like 5)
- ZBTB18 (zinc finger and BTB domain containing 18)

Decreased expression (33):
A2M ADGRE5 AHNAK2 BCL11A CCDC85B CD200 CEBPA CX3CR1 HOPX HSPD1 ID4 IGFBP3 IGL JAG1 LGALS4 MCAM MRPL15 MYC NOLC1 NOP16 NOP56 PIK3C2B PLS3 PRKDC PRR7
PTGER4 RGCC RSL1D1 SOX4 SPARC TMEM158 TRIB1 TYRP1
